Set: TPP2
Species: Homo sapiens
Database: Harmonizome dataset CM4AI KOLF21J CRISPRi Gene Perturbation Atlas
Description: tripeptidyl peptidase II. This gene encodes a mammalian peptidase that, at neutral pH, removes tripeptides from the N terminus of longer peptides. The protein has a specialized function that is essential for some MHC class I antigen presentation. The protein is a high molecular mass serine exopeptidase; the amino acid sequence surrounding the serine residue at the active site is similar to the peptidases of the subtilisin class rather than the trypsin class. [provided by RefSeq, Jul 2008] (NCBI Entrez Gene Database, 7174)
Set type: gene perturbation
Association: gene-gene perturbation associations by differential expression of gene A following perturbation of gene B
Measurement: gene expression by RNA-seq

Increased expression (301):
B3GNT3, DAPL1, GPR22, OOSP2, SAP25, ANXA9, KLK5, ACP5, PRELP, MRPL53, LRRC61, PARVG, PCDHGA9, ZNF804B, IQCJ, PPEF2, NPFF, ALDH1L1, AQP3, VEGFD, TMEM229A, CHRNB2, CCDC154, ICAM5, ACOX2,
EBF2, CHRNA10, FCRL5, CFAP119, VXN, TRHR, CFAP126, TBX20, SHROOM1, IL22RA1, TLX2, CCNB3, ABHD15, TRIM73, C11orf87, SAMD15, CA7, GPR20, SFTPB, TDRD6, TMC3, LOC105378220, HMX2, GYS2, SAG,
NMUR1, EVPL, OR1C1, STEAP4, PNLDC1, JCHAIN, PTGS1, PRDM13, GPR84, TUBA4B, F2, OXT, MUC20, HBM, TRPA1, REP15, ARMCX5-GPRASP2, TRPC5OS, MLNR, THPO, WEE2, INHBC, NYAP2, MYO7A, NPIPB9,
PARP3, EQTN, MAP3K7CL, LIPN, ALOX15, TAS2R5, USH1G, CXCL16, CHRD, FCGR2A, PCDHB10, PCDHB12, PCDHB13, DMP1, NKX2-4, CAPN11, ACTL10, SLC22A25, BSND, PAX7, SCRT1, AADACL4, TKTL1, FFAR4, MUC5B,
PDE7B, PAX9, PAX5, SLC16A6, SSMEM1, NFAM1, BARX2, GSTM2, SLC10A1, DNASE1L2, DCAF4L1, C1orf167, PCDHB6, CCDC92, DPEP1, DEGS2, UNC13C, S100G, AZGP1, C7orf57, CRYBB3, TBXA2R, BAHCC1, VWA7, LMNTD1,
PCDH12, KLK11, AKR1C8, C20orf144, KLK7, CHIT1, EMP1, MAB21L1, CBX8, HOGA1, FAM163A, PRM1, SOFU1, WFDC8, CALHM3, PKDREJ, C11orf16, GARIN1A, CLEC4C, PTPN20, MUCL3, POU4F1, C11orf42, DONSON, KLHDC1,
HSFX3, CIMIP4, DRC1, LOC114841035, BTG4, SPMIP10, NOTCH2NLB, LOC124903372, CD28, LY6L, RIPPLY2, ARL13A, SMIM31, RBM24, ZIM2, SLC6A20, UBXN10, TMEM238L, PSG8, ITGAM, EPHB3, ASCL5, FIMP1, NLRP1, CLNK,
KY, ZNF726, BGN, ANGPTL7, PPP1R3D, IFNE, FMOD, ZBBX, RDH16, NR4A2, APOBEC3H, RNASE9, RNASE6, PRSS22, PARP10, SNAI2, PDF, OR5A1, WFDC11, SLC28A1, CD8A, CD86, TMEM275, PLA2G4D, KCNC2,
CASS4, CPLANE2, STAB2, CABP7, TAFA3, NPPA, GNA15, SLA2, TCF21, RSPH10B2, MLC1, OR56B1, PHF24, SUN3, ANKRD33, PRSS55, TBC1D28, FZD1, CLN5, PRXL2C, FRAT1, ZNF415, CDH15, UCK2, PON2,
IRF4, HGD, CDS1, MPP7, TMEM230, NR3C1, LETMD1, B3GAT3, LRATD1, CARD11, HECW2, RALYL, CYTH3, RANBP10, RPP25L, SPMIP5, COL11A2, ZNF714, REM2, TAS2R31, CNRIP1, FLT4, KPNA6, H1-1, UBE2E3,
FAM107B, ARSI, MAGEA4, RBM46, RRM1, ZNF623, MX2, FRMD4B, KLF12, MACROH2A2, SERPINB9, ZNF274, SNX2, ACAT1, AAMP, CFAP100, MPZL2, LONP1, AZU1, C5, ZNF792, USP35, ZBTB42, WDR24, AMY2B,
HMGCR, FOXJ3, NFU1, LRRC40, ARHGEF35, SLC38A9, TMEM223, GLB1, HCN4, GDF11, FBXO45, MACROD1, SGCE, IVNS1ABP, DDX59, ZSCAN31, MEAF6, HMSD, PIP5K1B, DNAL4, MANF, HIP1R, C17orf58, LAMC2, MAGOH,
CSTF2

Decreased expression (158):
MMAA, ZNF112, TLR2, ADAP2, TRIL, CPM, IFIT2, CCDC144A, C19orf84, ADGRF3, LDHC, SMIM22, LRRC32, APBA3, IRF9, ERVFRD-1, MEOX2, ESR1, GJA5, ENPP6, ITIH4, CXCL1, EMCN, BTBD18, LOXL4,
PRCD, CMYA5, RPE, EIF3CL, HTR4, OR2H2, ANKRD7, RERGL, FAM186B, SRBD1, PRDM6, LHX8, NMBR, INSL6, NEURL1, SIM1, ALX1, CAPN9, GPX2, UPK3BL1, CEL, CSRNP1, MAMLD1, MAP6, SLC47A1,
GRIN3A, NFATC1, CACNB1, ADAT2, TMEM198, TTC23, METTL15, MIGA1, GMPR, NDRG4, VARS2, CINP, ETFB, CALHM6, PLPP7, GNG3, CAV1, TMEM41B, ASB18, MROH7, EGFLAM, RUNDC3B, DNAL1, ZNF239, HPSE2,
ATP4A, COL8A1, MYOZ3, DUS2, AGAP5, CCDC141, GVQW3, MCFD2, FIS1, GRIP2, TRAPPC12, ELP6, ZNF277, HIBCH, EHBP1L1, CRYBB1, ZNF230, FITM2, SPMIP4, TMEM253, CTNS, CABP1, ZNG1F, CFD, RNPEPL1,
CHRM3, RPL32, DBT, HACD2, PLOD2, TBC1D32, DCTN1, CRLS1, NRF1, RAF1, TSPYL2, AFP, SCYL3, EPPK1, TRIM3, MTERF4, TEX2, MACC1, RNF24, UBXN2B, FBXW10B, WDFY3, NOP16, SCTR, C19orf12,
UNC5B, H2AC8, GNG11, TIGD5, MIIP, TPX2, ST3GAL4, PRMT2IP, GRINA, ACOT8, RAB11FIP3, RANGAP1, NLRX1, ALG2, RTF2, SLC2A6, AHR, RAB37, CXXC4, GPR155, POC1B-DUSP6, CENPA, RECQL5, FKBP1B, VMA21,
WNK3, TMEM39B, PPP6R3, POMK, YARS1, FAM124A, MCL1, G3BP1
